Organism: Homo sapiens
Source: Enrichr library LINCS L1000 Chem Pert
Set type: genes differentially expressed after treatment with a drug or compound
Resource: https://clue.io/

Up-regulated or higher (87):
ABCC2, ABL1, ACP1, ACTN2, ADAM10, ADCY9, ADH5, AFM, ARHGAP28, ARHGAP35, ASPN, ASRGL1, BATF, BBLN, BMP3, BRD3OS, BUB1, C1orf56, C2CD5, C5, CA12, CACYBP, CASQ2, CBFA2T2, CBLL1,
CCDC93, CCL25, CD40, CD55, CDHR1, CEP76, CFAP410, CFAP45, CHRDL1, CHST5, CIZ1, CLCN7, CLCNKB, CLEC4A, CLEC7A, CLPX, CLTA, CNTN1, COX7A2, CTTN, CYP2J2, DIAPH1, DLGAP1, DLGAP4, DSG2,
EDA, ENSA, EP400, EPAS1, EPOR, EPPK1, ETS2, FAM184A, FBXL6, FICD, FRS3, GID8, GMNN, GNB5, GPR12, GRID2, HAX1, HBB, HEMK1, JUN, LSM14A, MAIP1, MAPKAPK5-AS1, MNAT1, MTERF3,
NAXD, NOTCH1, NRF1, OSER1, PKP3, PPARG, PSMA7, RBM15B, RPA2, SLC27A3, TG, TRIM13

Down-regulated or lower (14):
- ACAD8 (acyl-CoA dehydrogenase family member 8)
- CREBL2 (cAMP responsive element binding protein like 2)
- NPRL3 (NPR3 like, GATOR1 complex subunit)
- PRPF18 (pre-mRNA processing factor 18)
- BIRC3 (baculoviral IAP repeat containing 3)
- RPN1 (ribophorin I)
- XPO7 (exportin 7)
- WSB2 (WD repeat and SOCS box containing 2)
- CARTPT (CART prepropeptide)
- WNT7A (Wnt family member 7A)
- ANO2 (anoctamin 2)
- PFKL (phosphofructokinase, liver type)
- AGL (amylo-alpha-1,6-glucosidase and 4-alpha-glucanotransferase)
- SNHG20 (small nucleolar RNA host gene 20)

Set: CPC006 VCAP 6H-a112550.cdx-11.1
